Organism: Homo sapiens
Source: Harmonizome dataset LINCS L1000 CMAP Signatures of Differentially Expressed Genes for Small Molecules
Set type: small molecule perturbation
Association: gene-small molecule associations by differential expression of gene following small molecule perturbation
Measurement: gene expression by L1000 assay

Increased expression (62):
- 1060P11.3
- AARS1 (alanyl-tRNA synthetase 1)
- ADM (adrenomedullin)
- ANKRD10 (ankyrin repeat domain 10)
- ARHGEF2 (Rho/Rac guanine nucleotide exchange factor 2)
- ASNS (asparagine synthetase (glutamine-hydrolyzing))
- ATF3 (activating transcription factor 3)
- ATF4 (activating transcription factor 4)
- CA1 (carbonic anhydrase 1)
- CANX (calnexin)
- CAPG (capping actin protein, gelsolin like)
- CARS1 (cysteinyl-tRNA synthetase 1)
- CBS (cystathionine beta-synthase)
- CD55 (CD55 molecule (Cromer blood group))
- DDIT3 (DNA damage inducible transcript 3)
- DDIT4 (DNA damage inducible transcript 4)
- DNAJB9 (DnaJ heat shock protein family (Hsp40) member B9)
- FXYD3 (FXYD domain containing ion transport regulator 3)
- GARS1 (glycyl-tRNA synthetase 1)
- GLRX (glutaredoxin)
- HERPUD1 (homocysteine inducible ER protein with ubiquitin like domain 1)
- HMOX1 (heme oxygenase 1)
- HSPA13 (heat shock protein family A (Hsp70) member 13)
- HYOU1 (hypoxia up-regulated 1)
- ICAM1 (intercellular adhesion molecule 1)
- IFI30 (IFI30 lysosomal thiol reductase)
- IGHD (immunoglobulin heavy constant delta)
- IGKV1-5 (immunoglobulin kappa variable 1-5)
- IGKV4-1 (immunoglobulin kappa variable 4-1)
- IGL (immunoglobulin lambda locus)
- IGLV2-23 (immunoglobulin lambda variable 2-23)
- INSIG1 (insulin induced gene 1)
- ISG20 (interferon stimulated exonuclease gene 20)
- JCHAIN (joining chain of multimeric IgA and IgM)
- KDELR3 (KDEL endoplasmic reticulum protein retention receptor 3)
- LDLR (low density lipoprotein receptor)
- LMO4 (LIM domain only 4)
- LY96 (lymphocyte antigen 96)
- MARS1 (methionyl-tRNA synthetase 1)
- NFIL3 (nuclear factor, interleukin 3 regulated)
- NFKBIA (NFKB inhibitor alpha)
- NUPR1 (nuclear protein 1, transcriptional regulator)
- PCK2 (phosphoenolpyruvate carboxykinase 2, mitochondrial)
- PHGDH (phosphoglycerate dehydrogenase)
- PLPP3 (phospholipid phosphatase 3)
- PMAIP1 (phorbol-12-myristate-13-acetate-induced protein 1)
- PSAT1 (phosphoserine aminotransferase 1)
- SARS1 (seryl-tRNA synthetase 1)
- SCD (stearoyl-CoA desaturase)
- SELENBP1 (selenium binding protein 1)
- SHMT2 (serine hydroxymethyltransferase 2)
- SLC3A2 (solute carrier family 3 member 2)
- SLC7A11 (solute carrier family 7 member 11)
- SOD2 (superoxide dismutase 2)
- SQSTM1 (sequestosome 1)
- STC2 (stanniocalcin 2)
- TGIF1 (TGFB induced factor homeobox 1)
- TRIB3 (tribbles pseudokinase 3)
- VEGFA (vascular endothelial growth factor A)
- WARS1 (tryptophanyl-tRNA synthetase 1)
- XBP1 (X-box binding protein 1)
- YARS1 (tyrosyl-tRNA synthetase 1)

Decreased expression (14):
- RGS2 (regulator of G protein signaling 2)
- IFI6 (interferon alpha inducible protein 6)
- ADD3 (adducin 3)
- PBLD (phenazine biosynthesis like protein domain containing)
- CXCL14 (C-X-C motif chemokine ligand 14)
- CYTL1 (cytokine like 1)
- UBE3B (ubiquitin protein ligase E3B)
- FGFR3 (fibroblast growth factor receptor 3)
- CPE (carboxypeptidase E)
- KCNMA1 (potassium calcium-activated channel subfamily M alpha 1)
- NPTX2 (neuronal pentraxin 2)
- RAMP1 (receptor activity modifying protein 1)
- COL2A1 (collagen type II alpha 1 chain)
- GLIPR1 (GLI pathogenesis related 1)

Gene list: BRD-K98731749_-666_A375_6.0_h_10.0_um
